Organism: Homo sapiens
Source: Enrichr library LINCS L1000 Chem Pert Consensus Sigs
Set type: genes differentially expressed after treatment with a drug or compound
Resource: https://maayanlab.cloud/sigcom-lincs/#/Download

Up-regulated or higher (243):
ADCY1 ADGRF5 ADGRG2 ADGRG6 ADGRL2 AEBP1 AGPAT5 AMOTL2 ANXA10 ANXA9 APOH ARHGAP29 ARHGDIB ARHGEF12 ARL6IP1 ASPA ATAD2 ATG3 ATP6V1B1 ATP8B1 BARD1 BEX1 BGN BLNK BMP4
BMPR1A BPHL BRCA1 BST2 BYSL CA2 CACYBP CALD1 CARMIL1 CCNB1 CCNE2 CD40 CDC20 CDC25A CDH11 CDKN2C CDKN3 CENPF CILP CNIH4 COBLL1 COL10A1 CPE CREB1 CST1
CTPS1 CTSH CXCL14 CYCS DAAM1 DDX21 DEGS1 DHFR DKK1 DNAJC12 DPP4 EBNA1BP2 ECM1 EEF1E1 EHD3 EIF1AX ELOC ELOVL2 ENOPH1 ENPP1 EPB41L3 ESR1 FBP1 FCER1A FDX1
FEN1 FGFR2 FILIP1L FN1 FRZB FUT1 GCH1 GGCT GINS1 GNA15 GNAI1 GRB14 GTSE1 GUCY1A1 HBD HELLS HMGB2 HNRNPA2B1 HNRNPAB HNRNPH3 HOXB6 HOXC6 HPRT1 HTRA1 IFI27
IFI44 IFI44L IFI6 IFIT1 IL1RN INAVA INSR IPO13 IRS1 ISG15 ISL1 ITSN1 JMJD6 KIF14 KIF5B KPNA2 KRT13 KRT19 L1CAM LAMB1 LAMP5 LGALS3BP LRRC15 LSM5 LY6E
MAMLD1 MAP7 MAT2A MATN2 MBP MEST MMP1 MMP7 MORC4 MPZL2 MRPL19 MSANTD2 MTCL2 MTERF3 MX1 MX2 MXRA5 MYBL1 MYH10 MYRF NAA50 NCAPD3 NCOA2 NEFH NFATC4
NID1 NID2 NOP56 NPY1R NR2F2 NR2F6 NREP NUAK1 NUP85 NVL OAS3 PAK1IP1 PAPSS2 PAXIP1 PBK PDLIM3 PECR PEG10 PHLDA1 PHLDA2 PLAAT3 PNMA8A PNN PNO1 POLR2I
PPP1R1A PRKAR2B PRKCH PRNP PRPF4 PRR11 PTGER3 PTPN13 PTS PYCARD RAPGEF5 RARRES2 RBM26 RBM34 RCAN2 RDX RHOBTB3 RNF128 RRS1 RTN2 S100A8 S100P SAMD4A SCARB2 SCG2
SLBP SLC25A32 SLC39A6 SLC6A14 SLCO4A1 SNRPB2 SNRPD1 SNRPE SOWAHC SPDL1 SPINK1 SPON2 SPRR3 SRSF7 SYT1 TACSTD2 TASOR2 TBC1D9 THAP10 THAP11 THBS1 THBS2 TIGAR TIMM13 TIMP2
TIMP3 TMEM176B TNFAIP6 TOP2A TPD52 TRIM14 TSLIG3A TUBB2A UBE2G2 UPK1A WWP1 YME1L1 YY1AP1 ZBTB20 ZNF160 ZNF43 ZNF430 ZNF44

Down-regulated or lower (245):
ABHD4, ACKR1, ACOT9, ACTG2, AGA, AGR2, AKR1A1, AKR1B1, AKR1B10, AKR1C3, ALDH2, ANXA1, APOE, ARF3, ATF3, ATP9A, BAALC, BBOF1, BSG, C1RL, C1S, CA12, CASC3, CBY1, CCL18,
CD59, CDH3, CDKN1A, CES2, CHI3L1, CHPT1, CHRDL1, CKB, CLCN3, CLDN10, CNN1, COG4, CRLF1, CSGALNACT1, CSRP1, CXCL12, CXCL8, CYBRD1, DAB2, DAD1, DDIT4, DDOST, DEPP1, DGLUCY, DHRS3,
DLX2, DNAJB1, DRC9, DSP, DUSP22, E2F2, ECI2, EDN3, EFHC2, EIF3L, ELOVL5, ERG28, ERGIC3, FABP4, FABP7, FKBP11, FKBP1A, FOSB, FOXG1, FTH1, FTL, FUCA1, G6PD, GABARAPL1, GAS6,
GFPT1, GGH, GLRX, GNG11, GOLM1, GPD1L, GSTP1, GYPC, HAUS4, HBP1, HERPUD1, HEXA, HLA-B, HLA-DQA1, HMGCL, HMGCS1, HMOX1, HP, HSPA6, HSPA8, HSPB1, HTRA2, ID1, ID3, IKZF1,
IL6, INHBA, IRF6, IRS2, ITGA6, ITGB4, KCNN3, KCNN4, KDM3A, KLF2, KLHL24, KRT14, KRT15, KRT7, LBH, LCN2, LDB2, LEPR, LIMK2, LRBA, LRRC23, LTA4H, LTF, LY96, MACROD1,
MAGEA12, MAGEA3, MAGEA6, MBTPS1, MDK, ME3, MINK1, MLPH, MSMO1, MSRA, MSRB1, MSX1, MT1G, MT1M, MUC2, MVP, MXI1, MYH11, NIPSNAP1, NIPSNAP2, NOP53, NPDC1, NQO1, NUDT9, NUPR1,
NXT2, OLFM4, ORAI3, OXA1L, PACRG, PBXIP1, PCK1, PDE2A, PDE4B, PDK1, PDLIM4, PENK, PGGHG, PHYH, PIP, PLA2G2A, PLCE1, PLOD2, PLPP2, PLTP, POLD4, POLG2, POU2AF1, PPOX, PRAME,
PRDX1, PRKACB, PRKAG1, PRSS21, PSAP, PSMD3, PTN, RETSAT, RGS13, RHOB, RIPOR2, RPL10A, RPS5, RRAGD, SAT1, SEL1L3, SERPINA3, SFRP1, SGK1, SI, SLC1A1, SLC22A4, SLC25A14, SLC25A36, SLC26A3,
SLC4A4, SLC7A11, SLPI, SMYD2, SNCAIP, SOD2, SORBS2, SOX9, SPAG4, SPAG6, SPP1, SRGN, SRPX, SST, STAT3, STC2, STXBP2, SYNM, TAC1, TBC1D4, TES, TFF3, TGFBI, TGM2, TM4SF1,
TM4SF20, TMEM134, TOX, TP53I3, TSC22D1, TSC22D3, TSPO, TTC17, UBE4B, UCHL1, UFC1, VAT1, VEGFC, VIM, WIF1, WIPI1, XYLT1, YPEL5, ZBBX, ZEB1

Gene list: Warfarin
